Organism: Homo sapiens
Source: Harmonizome dataset CMAP Signatures of Differentially Expressed Genes for Small Molecules
Set type: small molecule perturbation
Association: gene-small molecule associations by differential expression of gene following small molecule perturbation
Measurement: gene expression by microarray

Increased expression (97):
- ACYP1 (acylphosphatase 1)
- ADGRL1 (adhesion G protein-coupled receptor L1)
- ALDH7A1 (aldehyde dehydrogenase 7 family member A1)
- ANAPC13 (anaphase promoting complex subunit 13)
- ANGEL2 (angel homolog 2)
- ANKLE2 (ankyrin repeat and LEM domain containing 2)
- ANKZF1 (ankyrin repeat and zinc finger peptidyl tRNA hydrolase 1)
- ANP32A (acidic nuclear phosphoprotein 32 family member A)
- B4GALT6 (beta-1,4-galactosyltransferase 6)
- B9D2 (B9 domain containing 2)
- BTD (biotinidase)
- C1orf54 (chromosome 1 open reading frame 54)
- CASD1 (CAS1 domain sialic acid O acetyltransferase 1)
- CCNO (cyclin O)
- CCNT2 (cyclin T2)
- CCP110 (centriolar coiled-coil protein 110)
- CD44 (CD44 molecule (IN blood group))
- CDC42EP2 (CDC42 effector protein 2)
- CHMP6 (charged multivesicular body protein 6)
- CLBA1 (clathrin binding box of aftiphilin containing 1)
- CLCN7 (Cl-/H+ antiporter 7)
- CNTNAP2 (contactin associated protein 2)
- COBLL1 (cordon-bleu WH2 repeat protein like 1)
- CRTC1 (CREB regulated transcription coactivator 1)
- CYLD (CYLD lysine 63 deubiquitinase)
- CYP1A1 (cytochrome P450 family 1 subfamily A member 1)
- CYP4B1 (cytochrome P450 family 4 subfamily B member 1)
- DNAJB12 (DnaJ heat shock protein family (Hsp40) member B12)
- DNMT3A (DNA methyltransferase 3 alpha)
- DPY19L1 (dpy-19 like C-mannosyltransferase 1)
- DST (dystonin)
- EIF1AY (eukaryotic translation initiation factor 1A Y-linked)
- EIF2S2 (eukaryotic translation initiation factor 2 subunit beta)
- EPB41L2 (erythrocyte membrane protein band 4.1 like 2)
- EVI5 (ecotropic viral integration site 5)
- EVPL (envoplakin)
- FBXO40 (F-box protein 40)
- GAL (galanin and GMAP prepropeptide)
- GNAQ (G protein subunit alpha q)
- GNS (glucosamine (N-acetyl)-6-sulfatase)
- GRB10 (growth factor receptor bound protein 10)
- GSTA1 (glutathione S-transferase alpha 1)
- HSPG2 (heparan sulfate proteoglycan 2)
- IGFBP5 (insulin like growth factor binding protein 5)
- IKBKB (inhibitor of nuclear factor kappa B kinase subunit beta)
- IL4R (interleukin 4 receptor)
- IPO8 (importin 8)
- ITGAM (integrin subunit alpha M)
- ITPR1 (inositol 1,4,5-trisphosphate receptor type 1)
- KCNH2 (potassium voltage-gated channel subfamily H member 2)
- LAMC2 (laminin subunit gamma 2)
- LEFTY1 (left-right determination factor 1)
- LRRC61 (leucine rich repeat containing 61)
- MCF2L (MCF.2 cell line derived transforming sequence like)
- MIA3 (MIA SH3 domain ER export factor 3)
- MMP15 (matrix metallopeptidase 15)
- MMP3 (matrix metallopeptidase 3)
- MOCS1 (molybdenum cofactor synthesis 1)
- MUC3B (mucin 3B, cell surface associated)
- NFYA (nuclear transcription factor Y subunit alpha)
- NOX1 (NADPH oxidase 1)
- NYNRIN (NYN domain and retroviral integrase containing)
- OR1D2 (olfactory receptor family 1 subfamily D member 2)
- OSBPL2 (oxysterol binding protein like 2)
- PLCB1 (phospholipase C beta 1)
- PLD2 (phospholipase D2)
- PLEKHA2 (pleckstrin homology domain containing A2)
- PLEKHM1 (pleckstrin homology and RUN domain containing M1)
- PML (PML nuclear body scaffold)
- PRPH2 (peripherin 2)
- PSMD9 (proteasome 26S subunit, non-ATPase 9)
- PTPN2 (protein tyrosine phosphatase non-receptor type 2)
- RAD51B (RAD51 paralog B)
- RNF39 (ring finger protein 39)
- RORA (RAR related orphan receptor A)
- RRH (retinal pigment epithelium-derived rhodopsin homolog)
- SAG (S-antigen visual arrestin)
- SAMD4A (sterile alpha motif domain containing 4A)
- SAP30 (Sin3A associated protein 30)
- SEMA3F (semaphorin 3F)
- SFTPC (surfactant protein C)
- SGCE (sarcoglycan epsilon)
- SLC2A9 (solute carrier family 2 member 9)
- SLC47A1 (solute carrier family 47 member 1)
- SMPD2 (sphingomyelin phosphodiesterase 2)
- SMTN (smoothelin)
- SP1 (Sp1 transcription factor)
- TADA2A (transcriptional adaptor 2A)
- TAF1 (TATA-box binding protein associated factor 1)
- TGFBR3 (transforming growth factor beta receptor 3)
- TMEFF1 (transmembrane protein with EGF like and two follistatin like domains 1)
- TNFRSF10C (TNF receptor superfamily member 10c)
- TNFRSF14 (TNF receptor superfamily member 14)
- TREM1 (triggering receptor expressed on myeloid cells 1)
- ZBTB22 (zinc finger and BTB domain containing 22)
- ZNF277 (zinc finger protein 277)
- ZNF287 (zinc finger protein 287)

Decreased expression (95):
- ACTL8 (actin like 8)
- ADTRP (androgen dependent TFPI regulating protein)
- APBB3 (amyloid beta precursor protein binding family B member 3)
- ARHGEF10L (Rho guanine nucleotide exchange factor 10 like)
- BAHD1 (bromo adjacent homology domain containing 1)
- BTBD7 (BTB domain containing 7)
- CALCOCO1 (calcium binding and coiled-coil domain 1)
- CDK20 (cyclin dependent kinase 20)
- CGREF1 (cell growth regulator with EF-hand domain 1)
- CHKB (choline kinase beta)
- CLDN9 (claudin 9)
- CNPY3 (canopy FGF signaling regulator 3)
- CRADD (CARD and death domain containing adaptor protein)
- CRELD1 (CRELD disulfide isomerase 1)
- CRLF1 (cytokine receptor like factor 1)
- CYP2B7P (cytochrome P450 family 2 subfamily B member 7, pseudogene)
- ENTREP1 (endosomal transmembrane epsin interactor 1)
- ERN2 (endoplasmic reticulum to nucleus signaling 2)
- ETAA1 (ETAA1 activator of ATR kinase)
- F2R (coagulation factor II thrombin receptor)
- FBXO31 (F-box protein 31)
- FGD1 (FYVE, RhoGEF and PH domain containing 1)
- FPGS (folylpolyglutamate synthase)
- FRMD1 (FERM domain containing 1)
- GLRA1 (glycine receptor alpha 1)
- GNL3LP1 (G protein nucleolar 3 like pseudogene 1)
- GUCY1B2 (guanylate cyclase 1 soluble subunit beta 2 (pseudogene))
- H2AC14 (H2A clustered histone 14)
- H2BC4 (H2B clustered histone 4)
- HOXC8 (homeobox C8)
- IL2 (interleukin 2)
- INO80D (INO80 complex subunit D)
- INPPL1 (inositol polyphosphate phosphatase like 1)
- IRF1 (interferon regulatory factor 1)
- KCNN4 (potassium calcium-activated channel subfamily N member 4)
- KRT24 (keratin 24)
- KYAT1 (kynurenine aminotransferase 1)
- LAMP3 (lysosome associated membrane protein 3)
- LIME1 (Lck interacting transmembrane adaptor 1)
- LMBR1L (limb development membrane protein 1 like)
- LOC390998
- LRP5L (LDL receptor related protein 5 like (pseudogene))
- LZTR1 (leucine zipper like post translational regulator 1)
- LZTS3 (leucine zipper tumor suppressor family member 3)
- MAN2B1 (mannosidase alpha class 2B member 1)
- MAST3 (microtubule associated serine/threonine kinase 3)
- MC1R (melanocortin 1 receptor)
- MED15 (mediator complex subunit 15)
- MUC3A (mucin 3A, cell surface associated)
- MXD3 (MAX dimerization protein 3)
- MYLIP (myosin regulatory light chain interacting protein)
- MYO1F (myosin IF)
- NHEJ1 (non-homologous end joining factor 1)
- NIPAL2 (NIPA like domain containing 2)
- NOCT (nocturnin)
- NPFFR1 (neuropeptide FF receptor 1)
- ODAD2 (outer dynein arm docking complex subunit 2)
- OGDH (oxoglutarate dehydrogenase)
- PECR (peroxisomal trans-2-enoyl-CoA reductase)
- PIP5K1C (phosphatidylinositol-4-phosphate 5-kinase type 1 gamma)
- PLEKHO2 (pleckstrin homology domain containing O2)
- PLPPR1 (phospholipid phosphatase related 1)
- POLL (DNA polymerase lambda)
- POM121 (POM121 transmembrane nucleoporin)
- PREX2 (phosphatidylinositol-3,4,5-trisphosphate dependent Rac exchange factor 2)
- PRRG4 (proline rich and Gla domain 4)
- QPCT (glutaminyl-peptide cyclotransferase)
- QTRT1 (queuine tRNA-ribosyltransferase catalytic subunit 1)
- RAB3IL1 (RAB3A interacting protein like 1)
- RAB4B (RAB4B, member RAS oncogene family)
- RASSF2 (Ras association domain family member 2)
- RIN1 (Ras and Rab interactor 1)
- RNF126P1 (ring finger protein 126 pseudogene 1)
- RPH3AL (rabphilin 3A like (without C2 domains))
- RUSC2 (RUN and SH3 domain containing 2)
- SAMSN1 (SAM domain, SH3 domain and nuclear localization signals 1)
- SH3BGR (SH3 domain binding glutamate rich protein)
- SIL1 (SIL1 nucleotide exchange factor)
- SLC20A2 (solute carrier family 20 member 2)
- SLC25A23 (solute carrier family 25 member 23)
- STK16 (serine/threonine kinase 16)
- SULT1E1 (sulfotransferase family 1E member 1)
- SUZ12P1 (SUZ12 pseudogene 1)
- TARS2 (threonyl-tRNA synthetase 2, mitochondrial)
- TEAD1 (TEA domain transcription factor 1)
- TGFB1I1 (transforming growth factor beta 1 induced transcript 1)
- TRIM36 (tripartite motif containing 36)
- TRMT2A (tRNA methyltransferase 2A)
- TSPOAP1 (TSPO associated protein 1)
- USP27X (ubiquitin specific peptidase 27 X-linked)
- ZNF510 (zinc finger protein 510)
- ZNF623 (zinc finger protein 623)
- ZNF652 (zinc finger protein 652)
- ZNF665 (zinc finger protein 665)
- ZNF675 (zinc finger protein 675)

Gene list: levopropoxyphene-5503
